Livers Female Fc-Ob Mrko-Ob GSE73438 1
Mus musculus, Enrichr library RNAseq Automatic GEO Signatures Mouse

Study: GSE73438
Set type: genes differentially expressed between conditions of a GEO RNA-seq study

Up-regulated or higher (250):
2300009A05Rik, 9030619P08Rik, Abca8a, Abca9, Abcc3, Abcg8, Abi3bp, Ackr5, Adamdec1, Adgrv1, Afm, Agxt, Ak2, Angpt1, Anxa11, Aox3, Ap2m1-ps, Apom, Aqp1, Arhgef40, Asb2, B4gat1, BC025446, BC089597, Bend3,
C1qa, C1qc, C2, Cables2, Ccl21a, Ccr2, Ccs, Cd180, Cd300ld, Cdk2ap1rt, Ces1c, Ces3a, Ces3b, Cfap410, Cfap54, Cfh, Chsy3, Cldn1, Cldn12, Cldn3, Clec4f, Clec4g, Cmpk2, Cnot12, Cnppd1,
Coro1b, Creld1, Csrp3, Ctsc, Cyp2c54, Cyp2d40, Cyp3a41a, Cyp3a41b, Cyp4b1, D030056L22Rik, D130043K22Rik, Decr2, Dhrs1, Dio1, Dipk2a, Dmbt1, Crp, Dnase1l3, Dnmt3a, Dse, Dsg1c, Dtx3l, Dyrk2, Eepd1, Ehd3, Eif4ebp2,
Elovl2, F7, Fabp1, Fads2, Fam167a, Fam20a, Fam220a, Fam43a, Fas, Fat4, Fcgr2b, Fetub, Fgd6, Folr2, Fpr1, Fpr2, Fzd8, Gas1, Gcnt4, Ggact, Gimap9, Gm2026, Gm4952, Gm5537, Gm5776,
GM9747, Gm9826, Golm2, Grhpr, Grpel2, Gtf3a, Gvin3, H2-T23, H2ac18, Hao1, Hgfac, Hs3st3b1, Hykk, Ifi209, Igfbp2, Igha, Igkc, Iigp1, Il11ra1, Il27ra, Il6st, Ildr2, Inpp1, Isy1, Itih1,
Jchain, Josd1, Kctd11, Klhl18, Klkb1, Lifr, Lin7a, Lipc, Lipg, Lrch4, Lrig1, Lrp3, Lrp6, Lrrc3, Lsm6, Lsm7, Ltbp4, Maf, Marcks, Mavs, Mbl2, Men1, Metrnl, Mgp, Mgat1,
Mrc1, Msh2, Msrb1, Mta1, Mup10, Mup11, Mup13, Mup14, Mup16, Mup17, Mup18, Mup19, Mup3, Mup15, Mup7, Naaa, Ngef, Ngrn, Nrp1, Nrp2, Nucb1, Oaf, Parp14, Pde2a, Pdia5, Pex6,
Pigr, Pla2g4a, Pla2g6, Plek, Plg, Ppm1k, Ppp1r3g, Proc, Psmb10, Psmb8, Rapgef4, Rassf5, Retreg2, Rftn1, Rgn, Rnd1, Rnf19b, Rps27rt, Serpina11, Serpina6, Serpinf2, Serpinh1, Sfxn3, Sh2b2, Slc10a2,
Slc22a26, Slc23a2, Mup1, Slc35c1, Slc39a1, Smap2, Snrk, Socs3, Sowahc, Spata6, Spred1, Spsb4, Sptbn2, Stk40, Sult2a7, Sult2a8, Tapbp, Tent5a, Tgoln1, Tgtp2, Thap11, Thap6, Tlcd2, Tlcd4, Tlr1,
Tmtc2, Tnfaip8l1, Tnfsfm13, Tppp, Traf4, Trim14, Trim21, Trmt112-ps2, Tsen15, Tspyl1, Ttc23, Ube4b, Unc93b1, Vopp1, Vsig4, Wfdc17, Wfdc21, Wrnip1, Zdhhc18, Zfp1009, Zfp236, Zfta, Zrsr2-ps1

Down-regulated or lower (250):
Sorbs3, Tubb4b, Gm14322, Vmn1r-ps128, Celsr1, Setdb2, Lrtm2, Atp2b2, Fsaf1, Ethe1, Acot11, Gm10481, A4gnt, Usp29, Cd9, Lrrc19, Ca5b, Atp6-ps, Sox4, Slc34a2, Rint1, Tinag, Ddx20, Gpt2, Insyn1,
Cog6, Gm10182, Cep85, Ltv1, Pklr, Cinp, Ubqln1, Rec8, Gorasp2, Ephb2, Scd2, Kmt5a, Ufl1, Ppip5k1, Slc25a35, Gm10778, Nhp2, Cbx4, Me3, Tomm40l, Tkfc, Rnf220, Sult1e1, Rasl10b, Glmn,
Ift74, Ino80c, Uhrf1, Nat10, Cbr1, Ctdspl, Tbc1d31, Scfd2, Cirbp, Gpi1, Slc35d2, Cfap20dc, Aimp2, Plk3, Zbed6, Cenpe, Sec23b, Pls1, Scamp5, Snx11, Slc15a2, Cpsf3, Phykpl, Miga1, Gm13464,
Chpt1, Nudt5, Pgd, Lars1, Gm15429, Plcxd1, Ciart, Mast2, Igsf11, Prkca, Ufd1, Lmna, Hdhd3, Ccdc120, Mbnl3, Kdf1, Nrg4, Herc3, Gm6345, Ubap2, Gsta5, Atr, Rdh1, Stxbp3, Dkc1,
Ccnb2, Mrgprb11-ps, Blm, Gm38392, Nemf, Gsta1, Gpnmb, Micos10, Hells, Aldob, Tfrc, Limch1, Dis3l2, Ccdc159, RP24-560O24.2, Tfcp2l1, Gstm3, Tbce, Lrtm1, Slc35b3, Plk4, Prkdc, Lpin3, Tbx20, Trub2,
Pisd-ps2, Cyp2u1, Abcf2, Ccne1, Zfp40, Sumf2, Cript, Stk11ip, Rrp12, Fabp4, Haus8, Phospho1, Cnbd2, Adamts14, Tnfrsf23, Itga6, Ptbp2, Exosc9, Get4, Ddx46, Agap1, Trip4, Slc35d1, Dhx29, Pfkfb2,
Clspn, Dnaja4, Dtnb, Vps9d1, Chd9, Rpf1, Aen, Gapdh, Hps1, Sgip1, Entr1, Aox1, Tmem69, Xylb, Plekhh1, Tceal8, Armc8, Alpl, Rpl14-ps1, Ube2t, Anxa5, Tubb6, Topbp1, Pdhx, Mogat2,
S100a10, Prmt7, Pdhb, Arhgap10, Tuba8, Pgam1, Gm10392, Mbd1, Extl1, Accs, Gm14296, Sgo2a, Smpd4, Gm2a, St8sia3, Rrm2, Adat3, Tuba1c, Spon2, Trmt6, Mfap3l, Dmac2l, Dennd2d, Gpx3, Surf2,
Bmyc, Bop1, H4c16, Slc20a1, Hcn3, Hapln4, Rab36, Gmppb, Lamc3, Gstm2, Mrps10, Dusp14, 2210418O10Rik, Mff, Srxn1, Gm14434, Dmd, Gsr, Gramd1c, Nek6, Mad2l1, Pagr1a, Pphln1, Cabyr, Xrcc4,
Xpot, Entpd7, Eda, Ly6d, Txndc11, Snx7, Mcm7, Cenpf, Lad1, Apobec3, Ptgr1, Dap3, Chrnb2, Trub1, Camk2b, Kctd5, Tnfrsf10b, Memo1, Rasa2, Lamtor3, Gas7, Kpna2, Tab1, Hprt1, Sec61a2
